Organism: Mus musculus
Source: Enrichr library SysMyo Muscle Gene Sets
Set type: genes differentially expressed in disease samples or models against controls
Resource: http://sys-myo.rhcloud.com/

Down-regulated or lower (183):
Dip2c, Naf1, Itm2b, Pxdn, Nudt4, Ttn, Dcn, Ndufa8, Pkig, Srrm2, Ift70b, Alas2, Acaa2, Fyco1, Uqcrh, Selenop, Ezr, Zfp810, Dnmt3a, Nrep, Ppip5k2, Appl2, Tceal1, Cxxc5, Ndufv1,
Ndufc1, Myl9, Crip2, Txnip, S100a8, Bhlhe40, Dusp1, Ckmt2, D030056L22Rik, Pde2a, Pkp4, Cd74, Stard3, Ctnna1, Ucp3, Bhlhb9, Acss1, Trim63, Atp5pb, mt-Nd5, Nnt, Gjc1, Fbxw7, Egr1, S100a9,
Myl2, Gas1, Nppa, Neo1, Atp5f1a, Cd36, Dkk3, Slc25a4, Bpgm, Gsn, Etfa, Snx17, Ndufb9, Actb, Rbbp7, Pcmtd2, Scd1, Stard10, Tmem163, Hnrnpa0, Lgr6, Map1lc3a, Col4a2, Myl3, Uqcrfs1,
Ech1, Acadl, Tcap, Eno3, Acta2, H1f2, Lpl, Smpx, Hamp, Gpc4, Pdcd4, Plce1, Dag1, Tnni3, Mybphl, Fhl2, Rhoj, Stard8, Plpp3, Lingo3, H19, Atp5mc3, Actc1, Cavin2, Fat1,
Aplnr, Sox4, Myom2, Fam117b, Ndufa9, Mdh1, Rftn1, Slc25a37, Tshz1, Agtr1a, Atp2a2, Gpx3, Tmem230, Clk1, Fig4, Aco2, Cox6b1, Atp5f1b, Fnbp1l, Sdhd, Cyc1, Slc7a1, Cited2, Pdlim4, H1f0,
Tnnc1, Irx3, Cox6a1, Fbn1, Pln, Vdac2, Ppp1r3d, Apoe, Lclat1, Malat1, Col4a1, Mlana, Coxfa4, Tspan3, Atp5f1d, Fbxo32, Adamts5, Hopx, Atp1a1, Gja1, Zfp799, Cox6c, Sybu, Hnrnph1, Slc25a22,
Laptm4b, 2310022B05Rik, Eif1, Ndrg4, Myl7, Kdr, Nr1d1, Eln, Septin4, Plin5, Pdk4, Ndufv2, Pim3, Lrrc3b, Nrp1, Tuba4a, Hsdl2, Marcks, Vasp, Tnnt2, Acot2, Fbxo9, Bloc1s4, Svil, Epha4,
Srl, Bcam, Rhob, Slc41a3, Ndn, Sln, Fasn, Myoz2

Gene list: MGS864 Murine age32wk heart apoE deficient v WT GSE28031
Study: GSE28031
